CPC006 NOMO1 6H-zm 336372-102.71
Homo sapiens, Enrichr library LINCS L1000 Chem Pert

Set type: genes differentially expressed after treatment with a drug or compound
Resource: https://clue.io/

Up-regulated or higher (92):
- ABCC6 (ATP binding cassette subfamily C member 6)
- ACOX1 (acyl-CoA oxidase 1)
- ADAM23 (ADAM metallopeptidase domain 23)
- ADD3 (adducin 3)
- ALDH1A3 (aldehyde dehydrogenase 1 family member A3)
- ANK1 (ankyrin 1)
- APOE (apolipoprotein E)
- APOOL (apolipoprotein O like)
- ARL2BP (ARF like GTPase 2 binding protein)
- ASRGL1 (asparaginase and isoaspartyl peptidase 1)
- ATP6V0A1 (ATPase H+ transporting V0 subunit a1)
- ATXN2L (ataxin 2 like)
- AVEN (apoptosis and caspase activation inhibitor)
- BAZ2A (bromodomain adjacent to zinc finger domain 2A)
- BEX4 (brain expressed X-linked 4)
- BSPRY (B-box and SPRY domain containing)
- BTD (biotinidase)
- CALHM2 (calcium homeostasis modulator family member 2)
- CALU (calumenin)
- CALY (calcyon neuron specific vesicular protein)
- CBLB (Cbl proto-oncogene B)
- CEBPB (CCAAT enhancer binding protein beta)
- CEP76 (centrosomal protein 76)
- CLN8 (CLN8 transmembrane ER and ERGIC protein)
- COCH (cochlin)
- COL4A3 (collagen type IV alpha 3 chain)
- COPZ1 (coat protein complex I subunit zeta 1)
- COQ8A (coenzyme Q8A)
- CRYZ (crystallin zeta)
- CTDP1 (CTD phosphatase 1)
- CYP2E1 (cytochrome P450 family 2 subfamily E member 1)
- DCAF11 (DDB1 and CUL4 associated factor 11)
- DDX28 (DEAD-box helicase 28)
- DICER1 (dicer 1, ribonuclease III)
- DKFZP434A062 (uncharacterized LOC26102)
- DUSP6 (dual specificity phosphatase 6)
- DYRK2 (dual specificity tyrosine phosphorylation regulated kinase 2)
- EI24 (EI24 autophagy associated transmembrane protein)
- EIF3G (eukaryotic translation initiation factor 3 subunit G)
- FBXO9 (F-box protein 9)
- FZD9 (frizzled class receptor 9)
- GALR2 (galanin receptor 2)
- GRID2 (glutamate ionotropic receptor delta type subunit 2)
- GRK6 (G protein-coupled receptor kinase 6)
- GUCY1B1 (guanylate cyclase 1 soluble subunit beta 1)
- HBB (hemoglobin subunit beta)
- HNRNPA3 (heterogeneous nuclear ribonucleoprotein A3)
- HSP90B1 (heat shock protein 90 beta family member 1)
- HSPH1 (heat shock protein family H (Hsp110) member 1)
- HUNK (hormonally up-regulated Neu-associated kinase)
- HUS1 (HUS1 checkpoint clamp component)
- IGHM (immunoglobulin heavy constant mu)
- IMPDH1 (inosine monophosphate dehydrogenase 1)
- INF2 (inverted formin 2)
- ISG20L2 (interferon stimulated exonuclease gene 20 like 2)
- ISYNA1 (inositol-3-phosphate synthase 1)
- ITGA2 (integrin subunit alpha 2)
- ITGA4 (integrin subunit alpha 4)
- ITGB3BP (integrin subunit beta 3 binding protein)
- KAT2B (lysine acetyltransferase 2B)
- KAT8 (lysine acetyltransferase 8)
- KATNA1 (katanin catalytic subunit A1)
- KCNK1 (potassium two pore domain channel subfamily K member 1)
- MAP4K5 (mitogen-activated protein kinase kinase kinase kinase 5)
- MELK (maternal embryonic leucine zipper kinase)
- MPC2 (mitochondrial pyruvate carrier 2)
- NALF2 (NALCN channel auxiliary factor 2)
- NOX4 (NADPH oxidase 4)
- NR4A3 (nuclear receptor subfamily 4 group A member 3)
- NTRK2 (neurotrophic receptor tyrosine kinase 2)
- NUDT21 (nudix hydrolase 21)
- OGFRL1 (opioid growth factor receptor like 1)
- P4HA2 (prolyl 4-hydroxylase subunit alpha 2)
- PDE4DIP (phosphodiesterase 4D interacting protein)
- PHGDH (phosphoglycerate dehydrogenase)
- PKLR (pyruvate kinase L/R)
- PLXNB2 (plexin B2)
- PNOC (prepronociceptin)
- PPFIBP2 (PPFIB scaffold protein 2)
- PPIA (peptidylprolyl isomerase A)
- PPID (peptidylprolyl isomerase D)
- PPP1R9A (protein phosphatase 1 regulatory subunit 9A)
- PROM1 (prominin 1)
- RETREG2 (reticulophagy regulator family member 2)
- SNCA (synuclein alpha)
- SYNRG (synergin gamma)
- TCF12 (transcription factor 12)
- TM4SF1 (transmembrane 4 L six family member 1)
- TMEM156 (transmembrane protein 156)
- UBE2L6 (ubiquitin conjugating enzyme E2 L6)
- WDR26 (WD repeat domain 26)
- ZNF586 (zinc finger protein 586)

Down-regulated or lower (83):
ABL1 ACSL5 AHCYL2 APOA1 ARHGAP28 ARHGEF7 ARL6IP4 ARPC2 ATP6V0E1 ATXN7L1 BAHCC1 BATF BMP7 BUB1 CARD10 CBFA2T2 CCND3 CD44 CD86 CD8A CDH2 CEP83 CHD3 CHN2 CHRNG
COBLL1 COMMD4 CPE CR2 DCAF8 DLGAP1 DLX5 DMAC2L DPF2 DPP6 DSG2 DSP EFHC1 ELK4 EP400 EPS8 FAM13A FDFT1 FRMPD1 GAPDHS GFRA2 GP2 GUCY1A1 HCG4 IFNA2
INHBA ITGB3 LOC440434 MRPL19 NAXD NPBWR2 NR2F6 NUS1P3 OPLAH PLCB3 PMP22 PNLIPRP2 PPP1R15A PRR5 PRY PSMB10 PTPRK QTGAL RARB RECK SCP2 SMNDC1 SNHG20 SOCS2 SQSTM1
ST3GAL6 STK39 TPI1 WASF3 ZNF821 ZNF83 ZSCAN18 ZSCAN2
